Set: BRD-K65432894
Species: Homo sapiens
Database: Harmonizome dataset LINCS L1000 CMAP Chemical Perturbation Consensus Signatures
Set type: small molecule perturbation
Association: gene-small molecule associations by differential expression of gene following small molecule perturbation
Measurement: gene expression by L1000 assay

Increased expression (149):
DLGAP5 GATA2 PRSS23 HERC6 ST6GALNAC2 NSMAF DNAJC16 CDC14B CCN3 ATP10A IFIT3 GATA3 CD84 RARB ASMTL PUDP RNLS PART1 PAAF1 MIS18BP1 CDH6 RTP4 ATP7B HLA-DRB1 TAF5L
MSMB KPNA3 IFIT5 GPER1 MSH2 EOGT KCTD14 SLC27A2 RPL38 STEAP4 DEPDC1 ZNHIT6 TMEM212 CEP57 ALG8 PPM1H GUCY1A1 STXBP2 CD244 TAS2R4 IFIT1 BUB1 IFT88 CDH3 HEY1
ZC3H4 SLC44A4 MRPL57 NME5 RSAD2 CEP295 GEMIN6 HLA-DRA OAS2 AASDHPPT TNF KLHL29 ACVR2B PAX2 CREB3L1 KRR1 LINC00472 DDX60 ZMYM3 NACC2 GMPR2 NFAT5 ZNF536 NCAPD3 C2CD2
F7 NR6A1 MYO16 ARHGEF17 MUC16 CARD8 NBN IL2RB HDAC6 PAX8 NUP133 MIR124-1HG HOXA10 C3 DCUN1D1 SPDEF SMARCA4 ABCC4 AURKA HEATR6 RPL7 ZEB2 C1RL SLC39A8 ANKRD26
TRIM13 RIN2 KAT7 PIK3R1 LXN USP14 CEP43 WFDC2 P2RY6 DHRS7B ENDOD1 HERC3 ZIC4 PSRC1 LRRC40 NTM CGA METTL2B NT5C3A INPP4B ENTPD1 PARP2 EED XAF1 DOLK
TFEB PDZK1 TBC1D9B CD53 DIPK1A SOS1 C3orf18 FMO3 LYN LARS2 POLD3 HUNK BTG3 TFEC GLMN SAXO6 OR1F1 IKZF4 DYNLL1 NISCH LAIR2 SYTL2 BPIFA1 RAB38

Decreased expression (134):
- HMGCR (3-hydroxy-3-methylglutaryl-CoA reductase)
- NDFIP1 (Nedd4 family interacting protein 1)
- ATP6V0C (ATPase H+ transporting V0 subunit c)
- CHAC1 (ChaC glutathione specific gamma-glutamylcyclotransferase 1)
- NOL3 (nucleolar protein 3)
- SREBF2 (sterol regulatory element binding transcription factor 2)
- SUN1 (Sad1 and UNC84 domain containing 1)
- SGSM3 (small G protein signaling modulator 3)
- DDIT4 (DNA damage inducible transcript 4)
- FDPS (farnesyl diphosphate synthase)
- NAGK (N-acetylglucosamine kinase)
- HERPUD1 (homocysteine inducible ER protein with ubiquitin like domain 1)
- CYP51A1 (cytochrome P450 family 51 subfamily A member 1)
- ZFP36 (ZFP36 zinc finger CCCH-type)
- KLK13 (kallikrein related peptidase 13)
- INHBE (inhibin subunit beta E)
- OS9 (OS9 endoplasmic reticulum lectin)
- LDLR (low density lipoprotein receptor)
- TMSB15A (thymosin beta 15A)
- NBEAL2 (neurobeachin like 2)
- GMPPA (GDP-mannose pyrophosphorylase A)
- SLIT1 (slit guidance ligand 1)
- SNED1 (sushi, nidogen and EGF like domains 1)
- KIAA0513 (KIAA0513)
- H2AC6 (H2A clustered histone 6)
- INSIG2 (insulin induced gene 2)
- KLK5 (kallikrein related peptidase 5)
- FUS (FUS DNA/RNA binding protein)
- SH3BGRL3 (SH3 domain binding glutamate rich protein like 3)
- MYH7 (myosin heavy chain 7)
- PRR36 (proline rich 36)
- SERP1 (stress associated endoplasmic reticulum protein 1)
- G6PD (glucose-6-phosphate dehydrogenase)
- DPYSL2 (dihydropyrimidinase like 2)
- CRELD2 (CRELD disulfide isomerase 2)
- SFT2D2 (SFT2 domain containing 2)
- SS18L1 (SS18L1 subunit of BAF chromatin remodeling complex)
- CEBPB (CCAAT enhancer binding protein beta)
- WLS (Wnt ligand secretion mediator)
- KCTD12 (potassium channel tetramerization domain containing 12)
- CBX4 (chromobox 4)
- KCNK7 (potassium two pore domain channel subfamily K member 7)
- TUBA1A (tubulin alpha 1a)
- MSMO1 (methylsterol monooxygenase 1)
- HMGCS1 (3-hydroxy-3-methylglutaryl-CoA synthase 1)
- KCNG1 (potassium voltage-gated channel modifier subfamily G member 1)
- SERINC1 (serine incorporator 1)
- HSP90B1 (heat shock protein 90 beta family member 1)
- KCTD13 (potassium channel tetramerization domain containing 13)
- TMEFF1 (transmembrane protein with EGF like and two follistatin like domains 1)
- MAP3K3 (mitogen-activated protein kinase kinase kinase 3)
- TSC22D3 (TSC22 domain family member 3)
- CTDSP2 (CTD small phosphatase 2)
- KDM3A (lysine demethylase 3A)
- GAL3ST1 (galactose-3-O-sulfotransferase 1)
- YKT6 (YKT6 vesicular SNARE protein)
- ATOSB (atos homolog B)
- PFKFB4 (6-phosphofructo-2-kinase/fructose-2,6-biphosphatase 4)
- SEC61A1 (SEC61 translocon subunit alpha 1)
- EIF4EBP1 (eukaryotic translation initiation factor 4E binding protein 1)
- COL9A3 (collagen type IX alpha 3 chain)
- LRRFIP1 (LRR binding FLII interacting protein 1)
- AGRP (agouti related neuropeptide)
- ZRSR2 (zinc finger CCCH-type, RNA binding motif and serine/arginine rich 2)
- LAPTM4A (lysosomal protein transmembrane 4 alpha)
- CEBPG (CCAAT enhancer binding protein gamma)
- IGFBP2 (insulin like growth factor binding protein 2)
- NXPH4 (neurexophilin 4)
- EGR3 (early growth response 3)
- JMJD1C (jumonji domain containing 1C)
- KCTD5 (potassium channel tetramerization domain containing 5)
- SLC33A1 (solute carrier family 33 member 1)
- CDK5 (cyclin dependent kinase 5)
- PPP1R2 (protein phosphatase 1 regulatory inhibitor subunit 2)
- SPSB1 (splA/ryanodine receptor domain and SOCS box containing 1)
- IGFBP5 (insulin like growth factor binding protein 5)
- HSD11B2 (hydroxysteroid 11-beta dehydrogenase 2)
- SHTN1 (shootin 1)
- RPS6KA2 (ribosomal protein S6 kinase A2)
- SDC3 (syndecan 3)
- YIPF3 (Yip1 domain family member 3)
- ADAM15 (ADAM metallopeptidase domain 15)
- PER2 (period circadian regulator 2)
- ERP29 (endoplasmic reticulum protein 29)
- HK3 (hexokinase 3)
- SDF2L1 (stromal cell derived factor 2 like 1)
- NUMB (NUMB endocytic adaptor protein)
- CRELD1 (CRELD disulfide isomerase 1)
- SH3BP5 (SH3 domain binding protein 5)
- VKORC1 (vitamin K epoxide reductase complex subunit 1)
- LTB4R (leukotriene B4 receptor)
- KATNB1 (katanin regulatory subunit B1)
- KLF6 (KLF transcription factor 6)
- MBTPS1 (membrane bound transcription factor peptidase, site 1)
- MT1H (metallothionein 1H)
- PI4KA (phosphatidylinositol 4-kinase alpha)
- KLF8 (KLF transcription factor 8)
- HSPA6 (heat shock protein family A (Hsp70) member 6)
- RNF13 (ring finger protein 13)
- DGKA (diacylglycerol kinase alpha)
- SCPEP1 (serine carboxypeptidase 1)
- TAX1BP1 (Tax1 binding protein 1)
- MAPKAPK2 (MAPK activated protein kinase 2)
- NAB2 (NGFI-A binding protein 2)
- ACO2 (aconitase 2)
- KLF10 (KLF transcription factor 10)
- COL6A2 (collagen type VI alpha 2 chain)
- SPAG9 (sperm associated antigen 9)
- LGMN (legumain)
- CAV1 (caveolin 1)
- ZFAND5 (zinc finger AN1-type containing 5)
- PACSIN2 (protein kinase C and casein kinase substrate in neurons 2)
- ST13 (ST13 Hsp70 interacting protein)
- PLAAT1 (phospholipase A and acyltransferase 1)
- PLXNA3 (plexin A3)
- RGS2 (regulator of G protein signaling 2)
- ILKAP (ILK associated serine/threonine phosphatase)
- RMND5A (required for meiotic nuclear division 5 homolog A)
- TMBIM6 (transmembrane BAX inhibitor motif containing 6)
- TIAM1 (TIAM Rac1 associated GEF 1)
- ACAP2 (ArfGAP with coiled-coil, ankyrin repeat and PH domains 2)
- TNNI3 (troponin I3, cardiac type)
- SLC3A2 (solute carrier family 3 member 2)
- MCM2 (minichromosome maintenance complex component 2)
- MCL1 (MCL1 apoptosis regulator, BCL2 family member)
- SEC24D (SEC24 homolog D, COPII component)
- GUCA1A (guanylate cyclase activator 1A)
- RNF24 (ring finger protein 24)
- ATF4 (activating transcription factor 4)
- MINK1 (misshapen like kinase 1)
- ALDH9A1 (aldehyde dehydrogenase 9 family member A1)
- OGDH (oxoglutarate dehydrogenase)
- CRCT1 (cysteine rich C-terminal 1)
- ITGA10 (integrin subunit alpha 10)
